Organism: Homo sapiens
Source: Harmonizome dataset CMAP Signatures of Differentially Expressed Genes for Small Molecules
Set type: small molecule perturbation
Association: gene-small molecule associations by differential expression of gene following small molecule perturbation
Measurement: gene expression by microarray

Increased expression (100):
- ACAD10 (acyl-CoA dehydrogenase family member 10)
- ADGRA2 (adhesion G protein-coupled receptor A2)
- AEBP1 (AE binding protein 1)
- APBB2 (amyloid beta precursor protein binding family B member 2)
- ASAP3 (ArfGAP with SH3 domain, ankyrin repeat and PH domain 3)
- ATP2B4 (ATPase plasma membrane Ca2+ transporting 4)
- CEP162 (centrosomal protein 162)
- CFAP70 (cilia and flagella associated protein 70)
- CHRNE (cholinergic receptor nicotinic epsilon subunit)
- CLGN (calmegin)
- COL11A2 (collagen type XI alpha 2 chain)
- CYP4F12 (cytochrome P450 family 4 subfamily F member 12)
- DAGLA (diacylglycerol lipase alpha)
- DIO2 (iodothyronine deiodinase 2)
- DMPK (DM1 protein kinase)
- DNAJB5 (DnaJ heat shock protein family (Hsp40) member B5)
- DOCK6 (dedicator of cytokinesis 6)
- DUOX1 (dual oxidase 1)
- DUSP9 (dual specificity phosphatase 9)
- ELOVL2 (ELOVL fatty acid elongase 2)
- FADS3 (fatty acid desaturase 3)
- FBXL7 (F-box and leucine rich repeat protein 7)
- FGFR1 (fibroblast growth factor receptor 1)
- FGL2 (fibrinogen like 2)
- FLI1 (Fli-1 proto-oncogene, ETS transcription factor)
- FSCN1 (fascin actin-bundling protein 1)
- FST (follistatin)
- GGT1 (gamma-glutamyltransferase 1)
- GJA4 (gap junction protein alpha 4)
- GJB3 (gap junction protein beta 3)
- GNE (glucosamine (UDP-N-acetyl)-2-epimerase/N-acetylmannosamine kinase)
- GP1BB (glycoprotein Ib platelet subunit beta)
- GPR107 (G protein-coupled receptor 107)
- GRM2 (glutamate metabotropic receptor 2)
- GRM6 (glutamate metabotropic receptor 6)
- GYPB (glycophorin B (MNS blood group))
- GZMB (granzyme B)
- HDAC6 (histone deacetylase 6)
- HLA-J (major histocompatibility complex, class I, J (pseudogene))
- HNRNPDL (heterogeneous nuclear ribonucleoprotein D like)
- IRF2BP1 (interferon regulatory factor 2 binding protein 1)
- IRF5 (interferon regulatory factor 5)
- JAG1 (jagged canonical Notch ligand 1)
- KCND3 (potassium voltage-gated channel subfamily D member 3)
- KCNJ15 (potassium inwardly rectifying channel subfamily J member 15)
- KCNMA1 (potassium calcium-activated channel subfamily M alpha 1)
- KCNN2 (potassium calcium-activated channel subfamily N member 2)
- KLRG1 (killer cell lectin like receptor G1)
- LIME1 (Lck interacting transmembrane adaptor 1)
- LINC00260 (long independently transcribed non-coding RNA 260)
- LINC02249 (long independently transcribed non-coding RNA 2249)
- MMP25 (matrix metallopeptidase 25)
- MPP3 (MAGUK p55 scaffold protein 3)
- MYL4 (myosin light chain 4)
- NNAT (neuronatin)
- NPRL2 (NPR2 like, GATOR1 complex subunit)
- NR3C1 (nuclear receptor subfamily 3 group C member 1)
- NXPE3 (neurexophilin and PC-esterase domain family member 3)
- OR2F1 (olfactory receptor family 2 subfamily F member 1)
- OSBPL10 (oxysterol binding protein like 10)
- OVOL2 (ovo like zinc finger 2)
- PADI1 (peptidyl arginine deiminase 1)
- PEAK1 (pseudopodium enriched atypical kinase 1)
- PGAP1 (post-GPI attachment to proteins inositol deacylase 1)
- PIK3IP1 (phosphoinositide-3-kinase interacting protein 1)
- PKNOX2 (PBX/knotted 1 homeobox 2)
- PLEKHF1 (pleckstrin homology and FYVE domain containing 1)
- PLXNA2 (plexin A2)
- PODNL1 (podocan like 1)
- PPFIBP2 (PPFIB scaffold protein 2)
- PTPRM (protein tyrosine phosphatase receptor type M)
- QPCT (glutaminyl-peptide cyclotransferase)
- R3HDM1 (R3H domain containing 1)
- RAB33A (RAB33A, member RAS oncogene family)
- RAB6A (RAB6A, member RAS oncogene family)
- RFTN1 (raftlin, lipid raft linker 1)
- RPL35A (ribosomal protein L35a)
- S100A8 (S100 calcium binding protein A8)
- SERPINB8 (serpin family B member 8)
- SIGLEC6 (sialic acid binding Ig like lectin 6)
- SIGLEC7 (sialic acid binding Ig like lectin 7)
- SKP2 (S-phase kinase associated protein 2)
- SLC26A1 (solute carrier family 26 member 1)
- SLC35D1 (solute carrier family 35 member D1)
- SLC66A1 (solute carrier family 66 member 1)
- SLC7A8 (solute carrier family 7 member 8)
- SMPD2 (sphingomyelin phosphodiesterase 2)
- SNED1 (sushi, nidogen and EGF like domains 1)
- STK11 (serine/threonine kinase 11)
- TAL1 (TAL bHLH transcription factor 1, erythroid differentiation factor)
- TDRD12 (tudor domain containing 12)
- THY1 (Thy-1 cell surface antigen)
- TMEM53 (transmembrane protein 53)
- TRD (T cell receptor delta locus)
- TRIM3 (tripartite motif containing 3)
- UTP25 (UTP25 small subunit processome component)
- WNT5A (Wnt family member 5A)
- ZEB1 (zinc finger E-box binding homeobox 1)
- ZFP36L1 (ZFP36 like 1 zinc finger CCCH-type)
- ZNF280A (zinc finger protein 280A)

Decreased expression (98):
- SLC8B1 (solute carrier family 8 member B1)
- OGFRL1 (opioid growth factor receptor like 1)
- TRAPPC13 (trafficking protein particle complex subunit 13)
- RUFY2 (RUN and FYVE domain containing 2)
- ZNF770 (zinc finger protein 770)
- OSMR (oncostatin M receptor)
- ATG9A (autophagy related 9A)
- CDON (cell adhesion associated, oncogene regulated)
- GID4 (GID complex subunit 4 homolog)
- DNMBP (dynamin binding protein)
- ZNF329 (zinc finger protein 329)
- SAMD9 (sterile alpha motif domain containing 9)
- TRAF2 (TNF receptor associated factor 2)
- IL1RAPL2 (interleukin 1 receptor accessory protein like 2)
- APLP1 (amyloid beta precursor like protein 1)
- PHC1 (polyhomeotic homolog 1)
- CALCOCO1 (calcium binding and coiled-coil domain 1)
- SLC16A10 (solute carrier family 16 member 10)
- PIK3R2 (phosphoinositide-3-kinase regulatory subunit 2)
- CLDN15 (claudin 15)
- SGK1 (serum/glucocorticoid regulated kinase 1)
- SLC35F5 (solute carrier family 35 member F5)
- ZNF107 (zinc finger protein 107)
- H4C4 (H4 clustered histone 4)
- FAAP24 (FA core complex associated protein 24)
- SKA1 (spindle and kinetochore associated complex subunit 1)
- ZBTB22 (zinc finger and BTB domain containing 22)
- ZNF747 (zinc finger protein 747)
- SLC66A2 (solute carrier family 66 member 2)
- SNX16 (sorting nexin 16)
- MAP3K6 (mitogen-activated protein kinase kinase kinase 6)
- THBS3 (thrombospondin 3)
- ZNF324 (zinc finger protein 324)
- RAB3IL1 (RAB3A interacting protein like 1)
- MAGEF1 (MAGE family member F1)
- PMCH (pro-melanin concentrating hormone)
- CHRM3 (cholinergic receptor muscarinic 3)
- FBXL6 (F-box and leucine rich repeat protein 6)
- ETAA1 (ETAA1 activator of ATR kinase)
- ZNF212 (zinc finger protein 212)
- CHST11 (carbohydrate sulfotransferase 11)
- ZNF322P1 (zinc finger protein 322 pseudogene 1)
- USP5 (ubiquitin specific peptidase 5)
- NPFFR1 (neuropeptide FF receptor 1)
- CCNO (cyclin O)
- B9D2 (B9 domain containing 2)
- SETD1A (SET domain containing 1A, histone lysine methyltransferase)
- FAN1 (FANCD2 and FANCI associated nuclease 1)
- ABHD18 (abhydrolase domain containing 18)
- USP19 (ubiquitin specific peptidase 19)
- CORT (cortistatin)
- SLC12A5 (solute carrier family 12 member 5)
- DRD1 (dopamine receptor D1)
- PCDHA6 (protocadherin alpha 6)
- ATG2A (autophagy related 2A)
- PTPRG (protein tyrosine phosphatase receptor type G)
- KIAA0319L (KIAA0319 like)
- ZBED1 (zinc finger BED-type containing 1)
- CHAC1 (ChaC glutathione specific gamma-glutamylcyclotransferase 1)
- PRKAR1B (protein kinase cAMP-dependent type I regulatory subunit beta)
- PLEKHA6 (pleckstrin homology domain containing A6)
- ADGRE5 (adhesion G protein-coupled receptor E5)
- MYL5 (myosin light chain 5)
- SCN1B (sodium voltage-gated channel beta subunit 1)
- ZNF510 (zinc finger protein 510)
- FAM30A (family with sequence similarity 30 member A)
- FGF23 (fibroblast growth factor 23)
- ERN2 (endoplasmic reticulum to nucleus signaling 2)
- FOXRED2 (FAD dependent oxidoreductase domain containing 2)
- DNMT3A (DNA methyltransferase 3 alpha)
- KANSL1L (KAT8 regulatory NSL complex subunit 1 like)
- ZBTB48 (zinc finger and BTB domain containing 48)
- CSF1R (colony stimulating factor 1 receptor)
- ZFYVE16 (zinc finger FYVE-type containing 16)
- TUT1 (terminal uridylyl transferase 1, U6 snRNA-specific)
- NAG18
- ZNF768 (zinc finger protein 768)
- LHPP (phospholysine phosphohistidine inorganic pyrophosphate phosphatase)
- STAG3 (STAG3 cohesin complex component)
- IL17RA (interleukin 17 receptor A)
- POMT2 (protein O-mannosyltransferase 2)
- PDE12 (phosphodiesterase 12)
- TMA16 (translation machinery associated 16 homolog)
- TBX19 (T-box transcription factor 19)
- IFT22 (intraflagellar transport 22)
- ADPRM (ADP-ribose/CDP-alcohol diphosphatase, manganese dependent)
- MBNL3 (muscleblind like splicing regulator 3)
- PITX2 (paired like homeodomain 2)
- MAP3K20 (mitogen-activated protein kinase kinase kinase 20)
- DAPP1 (dual adaptor of phosphotyrosine and 3-phosphoinositides 1)
- HELZ (helicase with zinc finger)
- PCDHB3 (protocadherin beta 3)
- LOC100272216
- USP27X (ubiquitin specific peptidase 27 X-linked)
- ONECUT2 (one cut homeobox 2)
- GPATCH3 (G-patch domain containing 3)
- PLCB3 (phospholipase C beta 3)
- SNAPC2 (small nuclear RNA activating complex polypeptide 2)

Gene list: tranylcypromine-5996
